Organism: Homo sapiens
Source: Harmonizome dataset Carcinogenome Chemical Perturbation Carcinogenicity Signatures
Set type: small molecule perturbation
Association: gene-small molecule perturbation associations by differential expression of gene following small molecule perturbation
Measurement: gene expression by L1000 assay

Increased expression (25):
CNRIP1, FKBP14, CHMP6, ZNF586, SNAP25, ZNF134, CCDC92, CASP2, TIAM1, SGCB, TPD52L2, WIF1, GADD45A, GATA3, IGHMBP2, CSNK1A1, ZNF587, MTA2, AGR2, ZNF587B, ZNF551, ZNF329, SLC35F2, PCDHB3, CXCL2

Decreased expression (17):
- HMG20B (high mobility group 20B)
- ACAA1 (acetyl-CoA acyltransferase 1)
- TRAPPC3 (trafficking protein particle complex subunit 3)
- TIMM9 (translocase of inner mitochondrial membrane 9)
- COG2 (component of oligomeric golgi complex 2)
- CAB39 (calcium binding protein 39)
- HSPA8 (heat shock protein family A (Hsp70) member 8)
- KIF14 (kinesin family member 14)
- LYPLA1 (lysophospholipase 1)
- FPGS (folylpolyglutamate synthase)
- COTL1 (coactosin like F-actin binding protein 1)
- NT5DC2 (5'-nucleotidase domain containing 2)
- RAD51C (RAD51 paralog C)
- PACSIN2 (protein kinase C and casein kinase substrate in neurons 2)
- BASP1 (brain abundant membrane attached signal protein 1)
- TLE1 (TLE family member 1, transcriptional corepressor)
- MSRA (methionine sulfoxide reductase A)

Set: CRCGN015_MCF10A.TP53.M_24H:P02
acedapsone 32.76 um perturbation at 24 h in MCF10A.TP53.M (Carcinogenome)
